Organism: Rattus norvegicus
Source: Enrichr library DrugMatrix
Set type: genes differentially expressed in rat or human cells and tissues after a compound
Resource: https://ntp.niehs.nih.gov/drugmatrix/

Up-regulated or higher (252):
Jtb, Marchf6, Ranbp1, Katnbl1, Gng13, Tmem50b, Tnfsf13, Cryab, Entpd4, Rap1gap, Sfr1, Ppp1r1a, Parl, Gpx3, Kcna2, Rps10, Rps15, Septin4, Iah1, Akr1b1, Rheb, Gldc, Nup214, Vps51, Calm2,
Serpina10, Selenbp1, Golga7, Mtarc2, Srp72, Cubn, Usp2, Polg2, Prss8, Hsd11b2, Sypl1, Irak2, Rack1, Itprid2, Rps19, Lhpp, Acaa2, Ctss, Rnf5, Ldha, Srsf11, LOC103690178, Cltrn, Ppp1cb, Hnmt,
Psmd11, Tspan12, Upb1, Idh3g, Mif, Slc3a1, Slc22a12, Serpini2, Gstp1, Ypel3, Rab11b, Nherf1, Pck1, Naxd, Timm23, Imp3, Macroh2a1, Cops4, Mpst, Mrps5, Dsp, Pole4, Ctsl, Agrn, Pcbp4,
Ube2b, Dhrs3, Rnf7, Spp1, Rrp7a, Arl1, Laptm4b, Cth, Ddi2, Mrpl17, Ccdc126, Psmd6, Amacr, Ctsf, Pnpla2, P4hb, Odc1, Itm2c, Phb2, Cyp4a8, Rps20, Trappc6a, Vwf, Manba, Cbr4,
Rb1, Cpsf4, Sec11a, Mrpl28, Rps3a, Nfe2l2, Smad5, Purb, Capn15, Kat2b, Rnf128, Slc7a12, Tle2, Slc22a19, Gadd45a, Smim7, Glyatl2, Tmem256, Asxl1, Crot, Lage3, Fmo1, Cd63, Hmga2, Pabir1,
Slc31a1, Arl2bp, Psmd3, Alad, Hspbap1, Perp, Xylb, Akr1c14, Pdzk1ip1, Tmed4, Tspan8, Aipl1, Gclm, Ptpn21, Cxxc5, Mmp11, Gpm6a, Tmbim6, Slc6a8, Slc25a20, Ankrd10, Hand1, Unc50, Me1, Prpsap2,
Hmgn3, Eps8, Ccl6, Gsta2, Dapl1, Psma1, RGD1561181, Anxa5, Ppp2ca, Uhrf2, Ces1c, Apoa1, Dapk1, Adh1c, Psmc5, Psme3ip1, Slc38a3, Tpt1, Tspan3, Rybp, Sub1, Tmed9, Fgf9, Cdc42, Slc49a4,
Apcs, Ldhal1, Galnt11, Ppp4r3a, Fat1, Lrpap1, Phf21a, Wbp2, Acp5, Fgl2, Polr2g, Psma6, Clpx, Mgat3, Lrp2, Snip1, Pttg1ip, Cib1, Sox18, Wls, Avpr2, Dusp2, Tmed2, Ppp3ca, Ostf1,
Acta2, Sostdc1, Nptxr, Shmt2, Grpel1, Tmed10, Hspa8, Ppp1r1b, Srsf5, Plpbp, Npm1, Slc66a2, Rpl10, Use1, Dnpep, Vps29, Myh9, C5h1orf210, Cox5a, Yipf5, Arpin, Prdx1, Pld2, Sccpdh, Slc17a5,
Sag, Sdcbp, Crym, Sod1, Zfyve21, Atp5mc2, F3, Pyroxd2, Ca2, Dcn, Zfand6, Pccb, Fth1, Ghdc, Il15, Ankra2, Faap24, Ibsp, Hbp1, Rps11, Lsm10, Rraga, Plpp3, Anxa1, H1f0,
Cdr2, Snrpel1

Down-regulated or lower (348):
Aadat, Abhd14b, Acaa1b, Acadl, Acadm, Acadvl, Acat1, Acly, Acox1, Acsl3, Acsm2, Acy1, Acyp1, Adi1, Adss2, Afg1l, Auh, Agxt2, Aifm1, Akr1a1, Alas2, Aldh6a1, Amfr, Anp32a, Anpep,
Apoe, Arid2, Arpc1a, Aspa, Atp1b1, Atp5f1a, Atp5f1c, Atp5mc1, Atp5mc3, Atp5po, Atp6v0b, Atp6v0e2, Atp6v1a, Atp6v1c1, Babam1, Bach1, Bag3, Bex3, Bkgd, Bmal1, Bola3, Bri3, Bsg, Btf3, Btg2,
C7h8orf82, Calm3, Calml4, Cbs, Ccdc47, Ccl2, Cdv3l1, Cela1, Cfl1, Chchd3, Chordc1, Chpt1, Cisd1, Cisd3, Ckap5, Cltc, Cmbl, Cndp1, Coa5, Comt, Coprs, Cotl1, Cox7b, Cpeb4, Cpped1,
Crat, Crtap, Cryz, Ctdsp1, Cul3, Cuta, Cx3cl1, Cxcl12, Cyb5a, Cycs, Cyp2e1, Dao, Ddc, Defb1, Dio1, Dpp4, Dpp7, Dpys, Dram2, Dstn, Dus1l, Dusp3, Eef1b2, Egf, Ehd1,
Ehhadh, Eif4g2, Elovl1, Emcn, Esd, Etfb, Fahd1, Fahd2a, Fbh1, Fbln5, Fbp1, Fbxw5, Flna, Fn3k, Folr1, Fos, Fuom, Furin, Fxyd2, G0s2, G6pc1, Gabarap, Gal, Gatm, Gbe1,
Gc, Gchfr, Gclc, Gdi2, Gfm1, Ggh, Glb1, Glod5, Glul, Gnb1, Grhpr, Gspt1, Gsta3, Gstt3, Gucy1b2, Haao, Hadh, Hadhb, Hao2, Hexa, HIST1H4B, Hnrnpk, Hnrnpm, Hpcal1, Hsbp1,
Hspa5, Hspe1, Id2, Igfbp5, Igsf11, Immt, Inmt, Irf2bpl, Ivd, Jun, Kank1, Khk, Kiaa1191, Kifc1, Kmo, Lactb2, Lamp1, Lamtor1, Ldhb, Lgals8, LOC100125365, LOC302085, LOC685548, LOC690109, Ltap1,
Macrod1, Mbd3, Mcrip2, Mesd, Mgst1, Micos10, Mpc1, Mpp1, Mrfap1, Mrpl15, Mrpl16, Mrpl27, Mrpl41, Mrpl42, Mrps12, Msmo1, Msrb1, Mtch2, Nat8f3, Ncbp1, Ndrg1, Ndufa10l1, Ndufa3, Ndufa5, Ndufaf8,
Ndufb10, Ndufb11, Ndufb5, Ndufb7, Ndufb8, Ndufs2, Ndufv2, Ninj1, Nipsnap1, Nit1, Nlgn2, Nme2, Nnt, Nr1h3, Nrep, Nudt16l1, Nudt4, Nudt7, Osbpl9, Osgin1, Pacc1, Pah, Park7, Pbld1, Pcbp1,
Pcca, Pfdn5, Pgam1, Pgcka1, Pgk1, Picalm, Pitpnb, Pitrm1, Pkig, Plbd2, Plekhb2, Pmpca, Pnrc2, Popdc2, Ppa1, Ppp1ca, Ppp2cb, Prelid1, Prkar2a, Prlr, Prodh2, Prph, Prxl2b, Psat1, Psma2,
Psph, Ptcd3, PTHR1, Pxmp2, Rab11fip3, Rab17, Rab29, Ran, Rarres2, Rbbp7, Rbm8a, Rbp1, Ren, Rexo2, RGD1565157, Rhoc, Rida, Rnf10, Rnls, Rpl12, Rpl32, Rpl39, Rpl6, Rps17, Rps8,
Rpsa, Rrm1, Samm50, Sat2, Scnm1, Sdhb, Sdhd, Selenoh, Sf3b2, Slc16a1, Slc19a1, Slc22a1, Slc22a18, Slc22a2, Slc25a30, Slc25a4, Slc29a3, Snw1, Snx5, Sod2, Son, Sorbs1, Sparc, Spcs3, Spp2,
Stard10, Stmn1, Stmp1, Sumo3, Tagln, Tagln2, Tbca, Tcea3, Tff3, Tfrc, Tgm2, Tgoln2, Thnsl2, Timm8a1, Tln1, Tm9sf2, Tmed7, Tmem126a, Tmem147, Tmem176a, Tmem183a, Tmlhe, Tmpo, Tns1, Tollip,
Tpcn1, Tpm2, Tprg1l, Trappc1, Trim35, Tsc22d1, Tubb4b, Txn1, Txnip, Uap1l1, Ubl3, Umod, Uqcrc2, Uqcrh, Vdac3, Vkorc1, Wdr1, Wsb2, Ybx3, Yrdc, Zc3h15-ps3, Zfp36, Zfp36l1

Set: Diethylstilbestrol-2.8 mg/kg in Corn Oil-Rat-Kidney-3d
